# ZINC8945

Organism: Homo sapiens
Source: Enrichr library Proteomics Drug Atlas 2023
Set type: proteins whose abundance changes after treatment with a compound
Resource: https://www.nature.com/articles/s41587-022-01539-0

Up-regulated or higher (144):
- C1QTNF3 (C1q and TNF related 3)
- KBTBD8 (kelch repeat and BTB domain containing 8)
- UBE2S (ubiquitin conjugating enzyme E2 S)
- TIMP2 (TIMP metallopeptidase inhibitor 2)
- SLC16A6 (solute carrier family 16 member 6)
- IGFBP6 (insulin like growth factor binding protein 6)
- GTSE1 (G2 and S-phase expressed 1)
- ETS2 (ETS proto-oncogene 2, transcription factor)
- KDELR2 (KDEL endoplasmic reticulum protein retention receptor 2)
- NUSAP1 (nucleolar and spindle associated protein 1)
- BMP1 (bone morphogenetic protein 1)
- FOSL1 (FOS like 1, AP-1 transcription factor subunit)
- PRR11 (proline rich 11)
- CCN1 (cellular communication network factor 1)
- SH3YL1 (SH3 and SYLF domain containing 1)
- F8 (coagulation factor VIII)
- AURKA (aurora kinase A)
- PXYLP1 (2-phosphoxylose phosphatase 1)
- JUN (Jun proto-oncogene, AP-1 transcription factor subunit)
- SERPING1 (serpin family G member 1)
- SMTN (smoothelin)
- RCBTB1 (RCC1 and BTB domain containing protein 1)
- STC2 (stanniocalcin 2)
- KHK (ketohexokinase)
- CCNB1 (cyclin B1)
- CTSL (cathepsin L)
- GALNT5 (polypeptide N-acetylgalactosaminyltransferase 5)
- TP53 (tumor protein p53)
- SLC16A7 (solute carrier family 16 member 7)
- IFIH1 (interferon induced with helicase C domain 1)
- TACC3 (transforming acidic coiled-coil containing protein 3)
- GFER (growth factor, augmenter of liver regeneration)
- SGO2 (shugoshin 2)
- KIF20A (kinesin family member 20A)
- RNF149 (ring finger protein 149)
- SAMD4A (sterile alpha motif domain containing 4A)
- PRC1 (protein regulator of cytokinesis 1)
- SEMA7A (semaphorin 7A (JohnMiltonHagen blood group))
- CPA4 (carboxypeptidase A4)
- TNFRSF10B (TNF receptor superfamily member 10b)
- FAM89A (family with sequence similarity 89 member A)
- APOBEC3G (apolipoprotein B mRNA editing enzyme catalytic subunit 3G)
- TIMP3 (TIMP metallopeptidase inhibitor 3)
- CPN1 (carboxypeptidase N subunit 1)
- CDCA8 (cell division cycle associated 8)
- DUOX1 (dual oxidase 1)
- PIMREG (PICALM interacting mitotic regulator)
- HAL (histidine ammonia-lyase)
- TDG (thymine DNA glycosylase)
- CUBN (cubilin)
- IGFBP5 (insulin like growth factor binding protein 5)
- CENPO (centromere protein O)
- CILP2 (cartilage intermediate layer protein 2)
- IGFN1 (immunoglobulin like and fibronectin type III domain containing 1)
- SEMA4G (semaphorin 4G)
- SNAI1 (snail family transcriptional repressor 1)
- GJB3 (gap junction protein beta 3)
- IGFBP2 (insulin like growth factor binding protein 2)
- PIF1 (PIF1 5'-to-3' DNA helicase)
- GPR179 (G protein-coupled receptor 179)
- KDELR1 (KDEL endoplasmic reticulum protein retention receptor 1)
- COL11A1 (collagen type XI alpha 1 chain)
- ALDH1A2 (aldehyde dehydrogenase 1 family member A2)
- CDT1 (chromatin licensing and DNA replication factor 1)
- LAMC2 (laminin subunit gamma 2)
- CCNDBP1 (cyclin D1 binding protein 1)
- FHIT (fragile histidine triad diadenosine triphosphatase)
- CST6 (cystatin E/M)
- ALDH1A1 (aldehyde dehydrogenase 1 family member A1)
- F5 (coagulation factor V)
- CENPE (centromere protein E)
- F3 (coagulation factor III, tissue factor)
- RAD54L (RAD54 like)
- VTN (vitronectin)
- PCOLCE2 (procollagen C-endopeptidase enhancer 2)
- RNASE4 (ribonuclease A family member 4)
- AEN (apoptosis enhancing nuclease)
- QSOX1 (quiescin sulfhydryl oxidase 1)
- SPINT2 (serine peptidase inhibitor, Kunitz type 2)
- CCDC158 (coiled-coil domain containing 158)
- TMEM51 (transmembrane protein 51)
- F2 (coagulation factor II, thrombin)
- SERPINE1 (serpin family E member 1)
- RND3 (Rho family GTPase 3)
- HSBP1 (heat shock factor binding protein 1)
- COL14A1 (collagen type XIV alpha 1 chain)
- HAS3 (hyaluronan synthase 3)
- PRG4 (proteoglycan 4)
- KIFC1 (kinesin family member C1)
- GAS2L3 (growth arrest specific 2 like 3)
- OTC (ornithine transcarbamylase)
- BAHCC1 (BAH domain and coiled-coil containing 1)
- HJURP (Holliday junction recognition protein)
- EMP3 (epithelial membrane protein 3 (MAM blood group))
- ITM2B (integral membrane protein 2B)
- ADGRF1 (adhesion G protein-coupled receptor F1)
- PLK1 (polo like kinase 1)
- BIRC5 (baculoviral IAP repeat containing 5)
- APOE (apolipoprotein E)
- OTUB2 (OTU deubiquitinase, ubiquitin aldehyde binding 2)
- TFPI (tissue factor pathway inhibitor)
- MDK (midkine)
- UBXN2A (UBX domain protein 2A)
- PLEKHG1 (pleckstrin homology and RhoGEF domain containing G1)
- ATP6V0A1 (ATPase H+ transporting V0 subunit a1)
- CST3 (cystatin C)
- NOTCH3 (notch receptor 3)
- ANLN (anillin, actin binding protein)
- FBF1 (Fas binding factor 1)
- SCD (stearoyl-CoA desaturase)
- LAPTM4A (lysosomal protein transmembrane 4 alpha)
- INCENP (inner centromere protein)
- CCN2 (cellular communication network factor 2)
- ZNF165 (zinc finger protein 165)
- DPYSL2 (dihydropyrimidinase like 2)
- TRAM2 (translocation associated membrane protein 2)
- SPATA20 (spermatogenesis associated 20)
- TNFRSF10D (TNF receptor superfamily member 10d)
- NBPF20 (NBPF member 20)
- ALDH1A3 (aldehyde dehydrogenase 1 family member A3)
- TIMP1 (TIMP metallopeptidase inhibitor 1)
- ASPM (assembly factor for spindle microtubules)
- UGCG (UDP-glucose ceramide glucosyltransferase)
- COL12A1 (collagen type XII alpha 1 chain)
- TAGLN (transgelin)
- CDKN1A (cyclin dependent kinase inhibitor 1A)
- FN1 (fibronectin 1)
- ANKRD22 (ankyrin repeat domain 22)
- SLC66A2 (solute carrier family 66 member 2)
- AURKB (aurora kinase B)
- INHBA (inhibin subunit beta A)
- OLFML3 (olfactomedin like 3)
- AZGP1 (alpha-2-glycoprotein 1, zinc-binding)
- EIF4EBP2 (eukaryotic translation initiation factor 4E binding protein 2)
- FASTK (Fas activated serine/threonine kinase)
- SERINC5 (serine incorporator 5)
- CDX2 (caudal type homeobox 2)
- ARHGEF4 (Rho guanine nucleotide exchange factor 4)
- IFFO2 (intermediate filament family orphan 2)
- FBXW8 (F-box and WD repeat domain containing 8)
- IGFBP3 (insulin like growth factor binding protein 3)
- TMEM263 (transmembrane protein 263)
- HK3 (hexokinase 3)
- NRXN3 (neurexin 3)

Down-regulated or lower (144):
IRF7, ECHDC3, LNX2, MSX1, PNPLA2, TOPORS, PPP1R15B, MT1F, MYH7B, LATS2, KIAA0232, SNX24, CARD19, SKIL, ALKBH5, CEP72, TCOF1, TMC6, COX6B1, ARG2, POLR2I, VCF1, CCDC170, MLLT6, RAB38,
RHOBTB3, SLBP, BORA, NAT14, MEX3C, F8A1, ZNF768, WSB1, AHR, CGNL1, GALNT14, EPHB3, FLNB, TRIM7, CNPY2, ZNF282, ATAD2, ZBED6, KMT2B, UTP14C, VAPA, NUP35, APBA3, GINS4, SPTB,
ELOC, TTC17, B2M, PPP4R4, RNF168, MOSPD3, GGT1, SLC23A2, PIAS4, RNF115, CUX2, EXO1, ZIC2, NFYA, AKR1C3, ZNF337, MCRIP2, ENO1, LRRC20, LAGE3, FBXO10, KLHDC8B, ZNF354B, MAZ, CCDC15,
PPT2, COX7A2, CEBPB, PTK2B, ZNF436, VSIR, DDX52, GAREM1, PPP2R2D, DNAH14, MEX3A, ARHGEF19, ELOB, ATP23, RAB3A, TMEM102, TTN, GM2A, PPFIBP1, GUK1, KIAA1958, HINFP, UNG, SMARCD3, JDP2,
TRIM68, TNFRSF21, POLR2L, RBPJL, HOXB9, GAB1, ZBTB3, ZNF264, ZNF623, TMEM38B, ALPK3, OLFM2, PET100, SEMA4D, TUFT1, CKS1B, ZNF721, TFDP2, KBTBD6, HERPUD1, PWWP2B, AMMECR1L, ID1, UPF3A, TMCC3,
RALGPS2, ZNF714, IER5L, GSKIP, RRP36, SELENBP1, HOXA9, ERVK3-1, PLIN2, ZNF594, ZNF367, QTMAN, MIEF2, SCARA3, SLC4A3, SLF2, CHURC1, CYP24A1, CNBP
